Organism: Homo sapiens
Source: ChEA3 benchmark signatures
Content: genes that go up after a single transcription factor is knocked out, knocked down or overexpressed (GEO study)

Genes (335):
ABCE1, ACTN1, ACTR3, ADD1, AHNAK, AKR1B1, ALCAM, ANKRD17, ANOS1, ANP32E, ANXA3, APLP2, ARCN1, AREG, ARF6, ARHGAP29, ARHGAP5, ARHGEF12, ARPC3, ATP1A1, ATP2A2, ATP2B1, ATP5F1A, AZIN1, B2M,
BCAR3, BCL9L, BNIP3, BNIP3L, BST2, BTN3A3, BUB1, BZW1, C3, CALD1, CALM1, CANX, CAP1, CAPN2, CCN1, CCNA2, CCNB1, CCNI, CD2AP, CD44, CD63, CD74, CDC42, CDC42BPB, CDCP1,
CENPF, CFB, CHST11, CKAP4, CKAP5, CLDN4, CLIC4, CLIP1, CLSTN1, CLTC, CNN3, COL12A1, COL17A1, COPB1, CORO1C, CPNE3, CSDE1, CST1, CTNNB1, CUL4B, DARS1, DDIT4, DDX3X, DDX6, DENR,
DHX9, DSG2, DSP, DUSP6, DYNLL1, EEF1A1, EI24, EIF1AX, EIF3C, EIF3E, EIF4B, EIF4G2, EIF5, EIF5B, ELK3, EMP1, EPG5, ERO1A, ERP29, ERRFI1, ESYT1, F11R, FKBP1A, FN1, FRMD6,
FTH1, FTL, FUT8, G0S2, G3BP2, GCN1, GDI2, GLIPR1, GMFB, GNAI3, GNAS, GNB1, GSTP1, H1-0, H2AZ1, HECTD1, HHLA1, HIF1A, HLA-A, HLA-B, HLA-C, HMGA1, HMGB2, HMGN2, HNRNPC,
HNRNPD, HNRNPK, HSP90AA1, HSP90AB1, HSP90B1, HSPA5, HSPA8, HSPD1, HSPH1, HUWE1, HYOU1, IER3, IFI27, INPP4B, IQGAP1, ITGA2, ITGA6, ITGAV, ITGB1, ITPR3, ITPRID2, JPT1, JUP, KCTD20, KIF5B,
KLF6, KRT18, KRT19, KRT7, KRT8, KRT81, KTN1, LAMB3, LAMC2, LDHA, LDHB, LITAF, LMAN1, LRBA, LRP10, LRRK1, LTA4H, MACF1, MAL2, MAP4K4, MAPK13, MARCKS, MCL1, MED14, MICAL2,
MKI67, MLEC, MMP1, MMP14, MORF4L2, MRFAP1, MSN, MT-ND5, MT2A, MTCH1, MTHFD1, MTRNR2L12, MYL6, MYO6, NAMPT, NAP1L1, NARS1, NCAPG, NCKAP1, NEDD4L, NIBAN2, NOTCH2, NPC2, NPM1, NRAS,
NRDC, NSD2, NT5E, NUCKS1, OSBPL8, OVOL1, PABPC1, PAFAH1B2, PAICS, PALLD, PAPOLA, PDS5A, PGK1, PGRMC2, PHLDA1, PICALM, PLAU, PLEKHB2, PLOD2, PLP2, PLPP6, PLS3, PMAIP1, PMEPA1, POLR1G,
PPP1CC, PPP2R5C, PPP2R5D, PRDX1, PRMT5, PRRC2C, PSMA3, PSMA6, PSMD2, PTGES3, PTK7, PTMA, PTP4A1, PTP4A2, PTPN11, PTPN12, RAB6A, RAD21, RAN, RANBP2, RAPH1, RBBP7, RBPJ, RDX, REXO2,
RHOC, RNASE12, RNF10, RPL10A, RPL11, RPL15, RPL17, RPL30, RPL31, RPL34, RPL41, RPL5, RPL6, RPL7, RPL9P8, RPLP0, RPS23, RPS24, RPS25, RPS29, RPS3, RPS3A, RPS4X, S100A11, SAA1,
SAA2, SEC23A, SEC31A, SEMA7A, SEPTIN11, SEPTIN7, SERBP1, SERPINA1, SERPINE1, SET, SF3B1, SH3BGRL3, SH3KBP1, SLC20A1, SLC25A3, SLC43A3, SMC4, SMURF2, SNRNP200, SNX6, SPINT1, SPINT2, SRP72, SRSF9, SSR1,
STC1, SUPT16H, TACSTD2, TGFBI, TGFBR2, TGM2, THBS1, TIMP2, TMED10, TMED2, TMEM123, TMEM14B, TMPO, TMSB4X, TOMM6, TOP2A, TPM4, TPT1, TSC22D1, TUBA1C, TUBB6, UACA, UBA1, UBC, UBE2D3,
USP9X, VEGFA, VMP1, WDR1, YAP1, YBX1, YWHAB, YWHAZ, ZBTB38, ZNF664

Experiment: OVOL1 OE MDA HUMAN GSE51975 RNASEQ UP
